# Fostamatinib (disodium hexahydrate)_NCI-H1792

Organism: Homo sapiens
Source: Harmonizome dataset Tahoe Therapeutics Tahoe 100M Perturbation Atlas
Set type: drug perturbation
Association: gene-drug perturbation associations by differential expression of gene following drug perturbation
Measurement: gene expression by RNA-seq

Fostamatinib (disodium hexahydrate) perturbation in NCI-H1792 cell line (Tahoe Therapeutics)

Increased expression (100):
NAMPT FAM13A HSP90B1 VIM PTMA HSPA5 GAPDH AKAP12 SERPINE1 HIF1A P4HA1 FTL PRELID2 PDK3 GPRC5A ELL2 PLOD2 MT2A ZNF292 ESYT2 NAP1L1 KDM3A SMAD3 UBR5 B2M
OGA CA12 MXI1 PARP8 GOLGA4 NGLY1 EIF1 RPS8 FLNB KDM2A ENO1 COXFA4L3 UBA6 RPLP1 PTPRR BASP1 DLG1 MARCKS RPS19 NDRG1 ANGPTL4 RIOK3 RUNX1 PFKP STC1
NPEPPS UGP2 RPL32 ZNRF1 ZMYND8 RPS12 SLC6A6 HELZ RPS6 RPL37A RPL4 ITGA2 USP3 TAF15 BNIP3 CANX BNIP3L ERO1A RPS3 SLC25A37 RPS21 MAP3K2 SRGN RICTOR RPLP2
PIAS2 RPS29 UGCG DDIT4 NPM1 DHRS3 CDH2 GNAS PGK1 RBMS3 RAB8B PLAUR WDR45B RPL11 PDIA3 BIRC2 ACTR2 MAP2K1 CALR ZFR LRRFIP1 FHIP1A ANXA1 MYOF CLEC1B

Decreased expression (100):
CD55, GLCCI1, CD44, SIPA1L1, PITPNC1, MYC, OSMR, PTPN12, PHLDA1, LOX, SEMA3A, FNDC3B, EGR1, CXCL8, HIVEP2, NTN4, SRGAP1, MAP4K4, ANKRD28, IGFBP3, AADAC, ARHGAP5, PALM2AKAP2, NHS, ARIH1,
ABL2, HMGA2, DPYD, ZSWIM6, FN1, TNNC1, GRB10, AKAP13, KSR1, CDH13, GNB1, VMP1, PSD3, CAMK1D, TFPI, NRP1, GLIS3, IL1R1, NRG1, STK38L, MSRB3, VRK2, PDLIM5, RASAL2, HNRNPC,
ERN1, WLS, VEGFA, RAP1B, IQGAP1, VCL, RABGEF1, EGFR, NLK, COPA, SERPINE2, SIK3, EXT1, PDE4D, EDIL3, HEG1, ANKRD17, RFFL, CLMP, NABP1, MAN2A1, UBE2H, BLZF1, ZNF804A, CLIC4,
ZNF407, ZBTB38, NPC1, PID1, SOD2, SAMD4A, CSGALNACT1, FBXO11, NCOA7, ARID3B, TUT7, KYNU, THSD4, STXBP5, MAGI2, DUSP16, GREB1L, EXOC6B, RALA, RASSF8, GPATCH2L, RAPGEF2, NUMB, SLC4A7, TJP1
